Organism: Homo sapiens
Source: Harmonizome dataset LINCS L1000 CMAP Signatures of Differentially Expressed Genes for Small Molecules
Set type: small molecule perturbation
Association: gene-small molecule associations by differential expression of gene following small molecule perturbation
Measurement: gene expression by L1000 assay

Increased expression (50):
1060P11.3, ASS1, BLNK, CALML5, COL1A1, COL5A2, CRAT, CREB3L2, CST6, CXADR, CYBRD1, DEFB1, E2F2, EFHD1, EIF2S3, F2RL1, FABP5, FBN1, GREM1, GTF3A, H1-2, H2BC12, H2BC12L, HOPX, HOXA10,
IDE, IDS, IGFBP5, IKZF1, INPP5F, ITM2C, JAG1, MFAP5, MICAL2, NPTX2, NQO2, PDCD4, PLCB3, RAB11FIP1, RAMP1, RFC5, S100A7, SCGB2A2, SPINK2, TFAP2B, TGFA, TMED2, TPD52, UBQLN2, XIST

Decreased expression (79):
ADAMTS1, ADGRG6, ADH5, ARID4B, ARL4C, ATF3, AUTS2, BAZ1A, BTG1, C2CD5, CASC3, CCL2, CFI, CHORDC1, CXCL8, CYP2B7P, CYP4B1, DKK1, DNAJB1, EGFR, EIF5, FOSB, FOSL1, FPGS, GADD45B,
GALNT6, GARRE1, GATA3, GDF15, GLDC, GLUL, GPM6B, GZMB, HSPA8, ID1, IFRD1, IL1B, INSIG1, JUN, KLF2, KRAS, LAMC1, LDHB, LDLR, LRIG1, LTF, MAFF, MALT1, MAP2K3, MCL1,
MED17, MMP7, MYC, NKX3-1, NRIP1, NUP98, PNN, PPP1R15A, PRR7, PTGER4, PTPRZ1, PTX3, RBM7, RHOB, SEMA4C, SFTPA2, SGK1, SLC39A8, SLPI, SMAD7, SOX2, SOX4, TCN1, TGFBR2, THAP11,
TNF, TSC22D1, WEE1, WFDC2

Gene list: BRD-A13122391_16-HYDROXYTRIPTOLIDE_MDST8_6.0_h_0.08_um
